Organism: Homo sapiens
Source: Harmonizome dataset Tahoe Therapeutics Tahoe 100M Perturbation Atlas
Set type: drug perturbation
Association: gene-drug perturbation associations by differential expression of gene following drug perturbation
Measurement: gene expression by RNA-seq

Increased expression (100):
AKAP12, ERRFI1, BHLHE40, SPTBN1, HIVEP2, PLOD2, GBE1, TNS1, SAMD4A, VEGFA, AFDN, DSPP, KDM3A, ERO1A, ELL2, DTNA, SLC41A2, FAM13A, PLCB1, INSIG2, EEF1A1, TRIO, FNDC3B, ESYT2, AGAP1,
MACF1, ASPH, ARFGEF3, NDRG1, PTTG1IP, KIAA1217, ROBO1, P4HA1, EEF2, RPL3, PRAG1, NGLY1, ANO6, FBXO42, MYH9, RALGAPA2, HOOK2, CHST15, MAGI2, ZNF292, TBC1D22A, ARHGAP21, ITPR3, SPAG9, DDIT4,
FHIP1A, NCKAP1, ARRDC3, CCNY, FMNL2, SMAD3, PLEKHA1, ITGA2, SORL1, EIF4B, KDM7A, ATXN1, GRB10, PTP4A1, NEDD4L, MTSS1, YEATS2, ACSL5, UACA, KCMF1, SVIL, FRMD5, RICTOR, USP47, PPP1CB,
TPD52, B4GALT5, PIAS2, CCDC93, PDE8A, BNIP3, PDPK1, STRN3, HELZ, MYO1B, MXI1, IGF2, PCGF5, KIF1B, HSP90AB1, NEDD9, RAPGEF1, NBAS, MAP2K1, FAM117B, HSPA8, FAM219A, SLC35F5, RAD51B, SPOPL

Decreased expression (100):
- SERPINA1 (serpin family A member 1)
- APOB (apolipoprotein B)
- MT2A (metallothionein 2A)
- TPT1 (tumor protein, translationally-controlled 1)
- SERPINE1 (serpin family E member 1)
- GAPDH (glyceraldehyde-3-phosphate dehydrogenase)
- APOA2 (apolipoprotein A2)
- SLC38A2 (solute carrier family 38 member 2)
- GPC3 (glypican 3)
- FTL (ferritin light chain)
- SERPINA3 (serpin family A member 3)
- TMSB10 (thymosin beta 10)
- RPS24 (ribosomal protein S24)
- VCL (vinculin)
- RPS8 (ribosomal protein S8)
- RPL37A (ribosomal protein L37a)
- TIMP1 (TIMP metallopeptidase inhibitor 1)
- RPS6 (ribosomal protein S6)
- RPL11 (ribosomal protein L11)
- ITGAV (integrin subunit alpha V)
- RPS19 (ribosomal protein S19)
- NKD1 (NKD inhibitor of Wnt signaling pathway 1)
- RPL31 (ribosomal protein L31)
- RPLP1 (ribosomal protein lateral stalk subunit P1)
- TM4SF1 (transmembrane 4 L six family member 1)
- TRIM26 (tripartite motif containing 26)
- RPL35A (ribosomal protein L35a)
- GPAM (glycerol-3-phosphate acyltransferase, mitochondrial)
- RPL9 (ribosomal protein L9)
- ACSL4 (acyl-CoA synthetase long chain family member 4)
- PTCHD4 (patched domain containing 4)
- EGR1 (early growth response 1)
- RPS12 (ribosomal protein S12)
- RPL34 (ribosomal protein L34)
- A2M (alpha-2-macroglobulin)
- RPLP0 (ribosomal protein lateral stalk subunit P0)
- AMBP (alpha-1-microglobulin/bikunin precursor)
- RPLP2 (ribosomal protein lateral stalk subunit P2)
- RPL23 (ribosomal protein L23)
- IGFBP1 (insulin like growth factor binding protein 1)
- FBF1 (Fas binding factor 1)
- RPS21 (ribosomal protein S21)
- APOE (apolipoprotein E)
- RPL12 (ribosomal protein L12)
- GNAS (GNAS complex locus)
- C3 (complement C3)
- SLC6A14 (solute carrier family 6 member 14)
- IFI6 (interferon alpha inducible protein 6)
- DLC1 (DLC1 Rho GTPase activating protein)
- GPC6 (glypican 6)
- RPS23 (ribosomal protein S23)
- ANKRD1 (ankyrin repeat domain 1)
- RPS13 (ribosomal protein S13)
- RPS29 (ribosomal protein S29)
- PTMA (prothymosin alpha)
- RPS27A (ribosomal protein S27a)
- RPL26 (ribosomal protein L26)
- RPS3 (ribosomal protein S3)
- CP (ceruloplasmin)
- SCD (stearoyl-CoA desaturase)
- RACK1 (receptor for activated C kinase 1)
- ARL6IP1 (ARL6 interacting reticulophagy regulator 1)
- RPS14 (ribosomal protein S14)
- DDX5 (DEAD-box helicase 5)
- NPAS2 (neuronal PAS domain protein 2)
- RPL19 (ribosomal protein L19)
- HMGA1 (high mobility group AT-hook 1)
- MARCKS (myristoylated alanine rich protein kinase C substrate)
- ATP1B1 (ATPase Na+/K+ transporting subunit beta 1)
- PABPC1 (poly(A) binding protein cytoplasmic 1)
- PTPRK (protein tyrosine phosphatase receptor type K)
- RPS5 (ribosomal protein S5)
- RPL32 (ribosomal protein L32)
- ARIH1 (ariadne RBR E3 ubiquitin protein ligase 1)
- B2M (beta-2-microglobulin)
- APOA1 (apolipoprotein A1)
- CAMK2N1 (calcium/calmodulin dependent protein kinase II inhibitor 1)
- PDLIM5 (PDZ and LIM domain 5)
- ZBTB20 (zinc finger and BTB domain containing 20)
- RPL5 (ribosomal protein L5)
- TNFSF14 (TNF superfamily member 14)
- ZNF644 (zinc finger protein 644)
- MYO1E (myosin IE)
- RPL36 (ribosomal protein L36)
- RPL30 (ribosomal protein L30)
- NUCKS1 (nuclear casein kinase and cyclin dependent kinase substrate 1)
- INTS6 (integrator complex subunit 6)
- KLF6 (KLF transcription factor 6)
- KIF21A (kinesin family member 21A)
- RRBP1 (ribosome binding protein 1)
- LYZ (lysozyme)
- RPS17 (ribosomal protein S17)
- IER3 (immediate early response 3)
- PERP (p53 apoptosis effector related to PMP22)
- STK17A (serine/threonine kinase 17a)
- DNAH17 (dynein axonemal heavy chain 17)
- NAP1L1 (nucleosome assembly protein 1 like 1)
- RPS25 (ribosomal protein S25)
- AHSG (alpha 2-HS glycoprotein)
- ITPR2 (inositol 1,4,5-trisphosphate receptor type 2)

Gene set: Balsalazide (sodium hydrate)_HepG2/C3A
Balsalazide (sodium hydrate) perturbation in HepG2/C3A cell line (Tahoe Therapeutics)
